Gene list: CPC004 HT29 6H-ami-193-10.0
Species: Homo sapiens
Database: Enrichr library LINCS L1000 Chem Pert
Set type: genes differentially expressed after treatment with a drug or compound
Resource: https://clue.io/

Up-regulated or higher (28):
IPO9, CALM1, CDHR1, EPN2, BTF3P11, FSCN1, MSX1, PLS1, AMPH, DOCK6, PRB1, ARHGAP28, RARB, NPBWR2, CHEK1, ITGB3, CCDC144A, APEH, ASRGL1, PRY, KHDRBS3, ERLIN1, CNTN1, NOTCH1, ADH5,
PNLIPRP2, C5, CCL25

Down-regulated or lower (4):
ARHGAP35 BEX4 CBLB CDK1
